# MAP3K20

Organism: Homo sapiens
Source: Harmonizome dataset LINCS L1000 CMAP CRISPR Knockout Consensus Signatures
Set type: gene perturbation
Association: gene-gene associations by differential expression of gene A following perturbation of gene B
Measurement: gene expression by L1000 assay

mitogen-activated protein kinase kinase kinase 20 (NCBI Entrez Gene Database, 51776)

Increased expression (250):
STXBP2, OXA1L, CHAC1, ANXA3, TSPAN8, WFDC2, RNF167, MAL, ERAP2, PSAT1, NUDT4, TIMM22, TSPYL5, AKAP12, TNFSF10, ALDH1A3, SVIL, PAN2, CNTN1, STEAP1, CALB1, ASNS, GPC3, METRN, CSGALNACT1,
NIBAN1, SPRED2, CXCL8, CSRP3, TESC, TMOD1, RNASET2, STC1, SHCBP1, MKNK2, SLC35A3, PENK, AGR2, MXRA7, SERPINB2, CST3, REG1A, RAB5C, AP1S2, CAV1, CXCL1, CITED2, MID1IP1, TCN1, LCN2,
PLS3, PTGES3, SLC12A2, BIRC3, FOLR1, STXBP6, KDELR3, SLC7A7, PRMT5, TPM4, ALDH1A2, DAZAP2, IQGAP2, TGFBR2, KIF23, SLC25A36, TNNC1, ITM2A, ANKRD49, AFF1, CAV2, CCNG1, CXCL5, LBH, GYPC,
HSPD1, CAPRIN1, ZBTB18, MYO5C, HSPA8, NPY, IGBP1, CNN3, SRPRB, RAD23B, TMC5, LMO2, LAMC2, ST3GAL6, RPS26, PSAP, IL6ST, TCEAL2, PRKCH, FXR1, SUPT16H, MECOM, PCDH9, FABP6, DKK1,
NRN1, MGP, ALDH1A1, ATXN1, IFI27, MARCKS, CD2, ATF4, CRIP1, GCH1, SET, TRAF4, XPOT, ZDHHC6, DEFB1, JARID2, FCER1G, IARS1, KCTD12, H1-0, BNIP2, PLLP, CEACAM6, ALDH2, BCL11B,
TICAM1, TNFAIP3, SNAP25, ZNF266, ADSL, CNN1, TMEM106B, ENO2, CEMIP, RFC2, PSPH, EIF2S2, DHRS3, CS, ZNF106, CLDN1, TMOD3, SLC35G2, ANXA1, ARPP19, EPHX1, BMAL2, NMRK1, JUNB, RBKS,
SERP1, HAUS4, ARID4A, MACF1, MUC16, RETN, AGPAT5, APOL2, PRUNE2, PBK, IL2RG, APEX1, HLA-F-AS1, TARS1, LUC7L3, CTH, TMEM135, AFP, COQ8A, TSPAN1, STATH, KRT81, MBD1, SOX17, INSR,
SNAP23, SLC7A5, GALC, FYB1, PITPNC1, MTUS1, SLC25A46, PRDX2, ACOX2, PMEPA1, DLD, ASRGL1, RCAN1, BCLAF1, SPC25, CDC42, CACNA1A, IL32, ARMCX2, GMPR2, REEP5, CADPS2, COL21A1, CYBA, IPO7,
NCKAP1L, FKBP1A, PIP4K2A, MYH2, SLC39A4, RHOB, CCL20, ST13, HNRNPA1, APOC2, CASP4, HOXD10, MTIF2, H2AZ2, ARFGAP3, CCNB1IP1, ALCAM, VEZF1, ALDH9A1, CDK12, AHCY, UNC13B, TPCN1, HDAC4, PRR4,
ADAMTS1, BTBD1, ASNSD1, AOPEP, RARRES1, PODXL, CASC3, BTN3A3, DCBLD2, RSL1D1, TBC1D15, MS4A3, LCP2, CEBPG, COCH, ZBTB38, DBT, RIOX2, PTCH1, SLC7A8, SEMA3B, GLUL, STAG3, RAD51AP1, CD74

Decreased expression (250):
MAP7, HOPX, CHI3L1, S100A8, FABP4, CXCL14, DNAJA3, PUF60, GNAS, GAPDH, WDR7, CD36, AQP3, TCTA, NNMT, KRT23, DSP, COL3A1, GREM1, LY6E, QPCT, CHST15, PCK1, SLC20A1, GAL,
CPA3, HOXB2, TMEM158, CD9, FN1, MPC2, KRT14, CYB5A, KRT17, LCP1, NEAT1, NPIPB3, RNASE1, TRPS1, BHLHE41, PHACTR2, CD52, MREG, NOTCH1, DCLK1, SERPINB5, AZGP1, PLXND1, ELF5, FCER1A,
RTN1, ADAMDEC1, OBSL1, LDOC1, BLNK, TUBA1A, FRZB, CELSR1, STAT3, NOTCH2, SNAI2, ADH1B, THBS2, KRT1, MAEA, HBB, PIM1, TNS3, CLC, SCRIB, ADIPOQ, C3, SPINK2, PDGFRA, HTRA1,
AMIGO2, SEMA3C, APOD, PERP, HMGCS2, SCGB2A2, GUSBP3, DRAM1, PLPP3, NR2F1, FASN, TSC22D1, ADRA2A, CCL19, CEACAM5, PPL, XYLT1, CLDN3, MMP1, TMEM176B, ANGPT1, BCAP31, MMP19, TFPI, TNFRSF1A,
DENND1B, MAGEA3, DCN, CYTIP, SCUBE2, SSBP2, TNFAIP6, CYTL1, KRT8, MBOAT7, SCD5, GAS1, SKIC2, DCSTAMP, IMPA2, PAPSS2, CLEC7A, FABP5, CTSD, NFATC3, MMP9, HMG20B, SLC5A6, COL7A1, SLC16A6,
GPAA1, PITX3, KRT5, PDGFRB, HOXC6, DPYSL3, CLU, FAM193A, SCPEP1, QSOX1, KRT18, TXN, PLA2G7, NOTCH2NLA, LMNA, RND3, IGF1, CUTA, CCNG2, SIGLEC15, TUBB4B, SPARC, SLC27A3, LEF1, CDC20,
CGA, SEPTIN11, EIF1AY, CYP2J2, TSEN34, SLIT2, GEM, ENG, COX7A2, ARHGEF40, S100A7, IGSF3, SOWAHC, LRRC17, PDGFRL, EHD2, HLA-DQA1, ADAM28, RPS4Y1, CLEC3B, VPS4B, RABEP2, NECTIN2, CSK, RALGPS2,
ELOB, SLC75A1, TOX3, PGRMC2, ADCY2, LYPD3, TCF4, ANPEP, RAB13, GAREM1, PBX3, GUSB, ZNF264, PLXNC1, LOXL1, ELN, LRPAP1, PLIN2, ACAA2, FBLN2, ACOT13, APMAP, NPY1R, TNIP2, EGR2,
CTBP1, IER5, FZD2, CYP27B1, SRPX, COL14A1, ANOS1, ADAT1, SCNN1B, TTC39A, LAMP1, COL5A2, LDHA, CRABP2, FARP1, AHR, PTGDR, SLC52A2, HK2, GLA, PPIC, TMEM255A, DSG1, PRKAR2B, FPR3,
TSPO, BASP1, CXCL10, CYP27A1, FBP1, ITGBL1, CES3, FBXW12, FGFR1, EGLN3, PLCB3, PATJ, IL20RA, LEPROTL1, A2M, ACADVL, HSD17B2, ATP5IF1, ARPC4, LMNB2, LGALS2, TXNL4A, DUSP11, TENT4A, BANK1

Link: https://ncbi.nlm.nih.gov/gene/51776
